CPC007 HT29 24H-ncgc00188536-01-10.0
Homo sapiens, Enrichr library LINCS L1000 Chem Pert

Set type: genes differentially expressed after treatment with a drug or compound
Resource: https://clue.io/

Up-regulated or higher (115):
ACOX1, ADCY2, AGA, AIRIM, ALDH1L1, ALG12, ALMS1, ANKRD12, AP2B1, APOE, APOOL, ARHGEF3, ARIH1, ARL4A, ARMC6, ASB6, ASF1B, ATXN2L, AVIL, B3GALT1, B4GALNT1, BAHCC1, BCL2L13, BCLAF1, BICD2,
BNC2, C5, CACNB2, CACYBP, CAD, CARD8, CCDC144A, CCND2, CCNI, CD58, CD81, CDC14A, CDK13, CEP76, CLDND1, CLEC10A, CLEC11A, CLN3, CNOT1, CNPPD1, DBH, DGCR6L, DGCR8, DNASE1L2, DPT,
DR1, DYRK2, EIF3B, ENTPD4, EP300, EPN2, EPRS1, ERBB4, ERGIC3, ESR1, FAM135A, FGFR2, FMO3, FXYD5, GALNT3, GART, GDI2, GGT1, GGTLC1, GNL3LP1, GOLGA3, GP9, GTPBP8, GYS1, HACL2,
HDGFL3, HEATR1, HEXB, HGD, HLF, HMGA2, HTR3A, INPP5D, KCND3, KDSR, KRT5, LHCGR, MAGEB3, NOP14-AS1, NPEPL1, NRXN2, OR7A5, PGGT1B, PLS1, PMM2, PTPRF, PUS7L, QPCTL, RAC2, REEP4,
RPA1, SLC39A4, SND1-IT1, STAC, STK10, STXBP1, SULT1E1, TIMP3, TMEM50A, VPS35L, WNT7A, WSB2, ZNF813, ZNF814, ZNF816

Down-regulated or lower (46):
- ADRA1A (adrenoceptor alpha 1A)
- AP3S2 (adaptor related protein complex 3 subunit sigma 2)
- ATF4 (activating transcription factor 4)
- ATP6V0A1 (ATPase H+ transporting V0 subunit a1)
- ATXN7L1 (ataxin 7 like 1)
- BBS4 (Bardet-Biedl syndrome 4)
- BMP7 (bone morphogenetic protein 7)
- BRAP (BRCA1 associated protein)
- BRD4 (bromodomain containing 4)
- CADM4 (cell adhesion molecule 4)
- CCL13 (C-C motif chemokine ligand 13)
- CCL22 (C-C motif chemokine ligand 22)
- CCNH (cyclin H)
- CDK16 (cyclin dependent kinase 16)
- CHRNA3 (cholinergic receptor nicotinic alpha 3 subunit)
- DYRK1B (dual specificity tyrosine phosphorylation regulated kinase 1B)
- FMO2 (flavin containing dimethylaniline monoxygenase 2)
- GARRE1 (granule associated Rac and RHOG effector 1)
- H2AX (H2A.X variant histone)
- IFNA2 (interferon alpha 2)
- KLHL35 (kelch like family member 35)
- NFX1 (nuclear transcription factor, X-box binding 1)
- NPR2 (natriuretic peptide receptor 2)
- NTRK2 (neurotrophic receptor tyrosine kinase 2)
- NUP133 (nucleoporin 133)
- NUS1P3 (NUS1 pseudogene 3)
- PLCB3 (phospholipase C beta 3)
- POLR1HASP (POLR1H antisense, pseudogene)
- PTPN21 (protein tyrosine phosphatase non-receptor type 21)
- RECK (reversion inducing cysteine rich protein with kazal motifs)
- RNH1 (ribonuclease/angiogenin inhibitor 1)
- YRDC (yrdC N6-threonylcarbamoyltransferase domain containing)
- ZNF79 (zinc finger protein 79)
- ZNF839 (zinc finger protein 839)
- ZNF84 (zinc finger protein 84)
- ZNF93 (zinc finger protein 93)
- ZNHIT1 (zinc finger HIT-type containing 1)
- ZNHIT6 (zinc finger HIT-type containing 6)
- ZNRF4 (zinc and ring finger 4)
- ZP2 (zona pellucida glycoprotein 2)
- ZPBP (zona pellucida binding protein)
- ZRSR2 (zinc finger CCCH-type, RNA binding motif and serine/arginine rich 2)
- ZSCAN12 (zinc finger and SCAN domain containing 12)
- ZSCAN16 (zinc finger and SCAN domain containing 16)
- ZYX (zyxin)
- ZZEF1 (zinc finger ZZ-type and EF-hand domain containing 1)
